Organism: Homo sapiens
Source: CM4AI KOLF21J CRISPRi Gene Perturbation Atlas, Harmonizome

Up-regulated genes (236):
MT1A, MERTK, NETO2, PRR33, MAGEA2, RPS23, BTBD16, MC5R, SERPINE1, DLX5, GPX6, HSPB6, ZSWIM2, CHI3L2, ASB9, SYNGR1, PAX8, DMRT1, GLRA2, TLX2, ASCL2, IFIT1B, ITGAE, PNRC1, SAXO6,
PRSS21, CFAP157, IL31RA, RHOXF2, LOC124901449, ENTPD3, TFPI2, CATSPER3, DMRTC2, QSER1, GOLGA6C, NXF3, CFI, ANGPTL6, MT3, FLG2, C1GALT1C1L, TMPRSS11F, FCGR2B, OR51B5, SELENOK, RPS10, NFAM1, CFHR3, UBE2NL,
SPACA1, ACSM4, LTF, GALR2, SLX1A, P2RY6, TSPAN32, OR2I1, BFSP2, CTXN3, BNIP5, SIGLEC7, ANKRD2, WNT8B, CHIT1, TEX36, GJB4, SLC7A9, ANGPTL5, SH2D1B, PTGER1, FAM131A, SNRPD1, TRPC7, ADGRA2,
ATP6V1B1, C10orf105, PRPF40A, GH1, CDK2, HLA-C, HPGDS, HUS1B, FNDC1, NXPE1, APOBEC4, RGS13, MEP1A, UNC13C, CLRN2, MMP20, SMIM17, CYRIA, GARS1, ACE2, SPRR2A, OR5B2, RGPD3, NYX, MINAR2,
AP3B1, MAD1L1, ACTR1B, LRRK2, RNF113B, TPRX1, S100A14, TRPV6, ZNF541, PPIL1, FSAF1, PCDHGA2, GLB1L2, SIM2, PITX1, STRC, SPATA31H1, SPATA25, TBC1D21, IGFBP4, KCNN4, TTC24, TM4SF4, TAS2R42, GSTA1,
RPL5, VWA5B1, TTC5, MOV10, EBLN1, TMPRSS11D, THSD8, SERPINB13, NUTM2B, SLC25A31, ZNF486, CLEC9A, LDHAL6A, PSMA1, DEFA5, DPEP2NB, AIPL1, SMIM5, ZSCAN26, FRMD6, ETV7, CYP3A43, CIMAP1D, MYL9, CPNE8,
NAPSA, FKBP1C, MYEOV, FBXW10, GCSH, ZUP1, IL36G, MYL3, PALS1, APOL6, TAF7L, PIK3CD, DNASE1L2, MB, SRGN, AKR1B10, PRSS57, DLK2, SLC9D1, ADAD2, FAM81B, ZDHHC16, HPS5, SYT15, GAS2L2,
CHMP4A, LPAR5, HLA-DQB2, CSTA, EIF3I, TIMM17A, MTNAP1, FAM240A, PTGER4, ARMH2, PRRX1, NCOA7, GJA3, PCDHA2, PNMA5, LOC107986837, NUTM2A, CIBAR2, SIGLEC15, H1-6, MYADML2, GDF9, OR5AC2, APPL2, ACKR1,
NWD2, RPL17, TRAPPC6B, SPI1, PPP1R27, ADGRG1, TCF23, BBS9, ZP2, PDCD1LG2, ZNF726, PPP1R3D, PRB4, KCNJ15, SSTR1, ADAT3, ESAM, FAM177B, TEX101, GOLGA8N, C8orf74, GBP6, TPBGL, GZF1, KITLG,
MAL, ARMC12, CYP4F12, MSN, DRGX, AHSG, POU3F1, GALR3, KRT8, HGD, HSP90AB1

Silenced gene: IL27RA
